Organism: Homo sapiens
Source: Harmonizome dataset NIBR DRUG-seq U2OS MoA Box Gene Expression Profiles
Set type: drug perturbation
Association: gene-drug perturbation associations by differential expression of gene following drug perturbation
Measurement: gene expression by RNA-seq

Increased expression (66):
APRT UBA52 OST4 C19orf33 RPS11 PPDPF RPL28 FAU CRYAB TIMM8B RPS19 RPS15 MYL2 RPL36 NDUFA11 RPL18 ROMO1 COX8A RPS27 KRT81 RPL18A RPS7 PHPT1 NDUFB10 RPL37A
KIAA0408 CST3 SSR4 S100A2 ATOX1 SERPINH1 CDC20 PSMD12 NDUFB7 MLF2 BLVRB XKR7 RPL8 NDUFA9 RPL19 RPLP2 TMEM258 RPL13A RPL15 COX5B SNRPD2 LAMTOR1 SSNA1 TNNI3 PSMB3
UQCR11 GSTP1 RPS9 RPS5 COX6B1 S100A6 BYSL RPLP0 RPL35 NPPC TAGLN RUVBL2 SF3B6 POLR2L RPS29 PRAF2

Decreased expression (18):
SRSF9 HNRNPAB MAGED1 SS18 DHRS2 YBX3 ZMPSTE24 SPPL2A EI24 COQ10B ELP2 ACTG1 SRI CDK4 ERH SPATA2 CAP1 SEC11C

Set: AC-49-NG46_0.1uM
Dose=0.1uM, Lonapalene, Lipoxygenase Inhibitors targeting ALOX5 (Novartis, 56237)
Link: https://pubchem.ncbi.nlm.nih.gov/compound/56237
